# BC-10-SB73_0.1uM

Organism: Homo sapiens
Source: Harmonizome dataset NIBR DRUG-seq U2OS MoA Box Gene Expression Profiles
Set type: drug perturbation
Association: gene-drug perturbation associations by differential expression of gene following drug perturbation
Measurement: gene expression by RNA-seq

Dose=0.1uM, 3-((4-(1-Isopropyl-1H-pyrrolo[2,3-c]pyridin-3-yl)pyrimidin-2-yl)amino)-4-methylbenzamide, NFkappaB-inducing kinase (NIK;MAP3K14) Inhibitors targeting MAP3K14 (Novartis, 45279469)

Increased expression (6):
- MYL6B (myosin light chain 6B)
- NT5DC2 (5'-nucleotidase domain containing 2)
- RNASEK (ribonuclease K)
- RACK1 (receptor for activated C kinase 1)
- RNPS1 (RNA binding protein with serine rich domain 1)
- CCT7 (chaperonin containing TCP1 subunit 7)

Decreased expression (2):
ID1 ZNF740

Link: https://pubchem.ncbi.nlm.nih.gov/compound/45279469
